Organism: Homo sapiens
Source: Harmonizome dataset Tahoe Therapeutics Tahoe 100M Perturbation Atlas
Set type: drug perturbation
Association: gene-drug perturbation associations by differential expression of gene following drug perturbation
Measurement: gene expression by RNA-seq

Increased expression (100):
CD44, PITPNC1, AKAP12, GRB10, FN1, CD55, ITGA2, PDE4D, NAMPT, ANTXR2, PALM2AKAP2, NTN4, SIPA1L1, RAB27B, MAGI2, ZEB2, CAMK1D, ARHGAP5, EFNA5, ANKRD28, GFPT2, NR3C1, LOX, OS9, LTBP1,
MACF1, LRRFIP1, NAV2, COL7A1, ABTB2, ABL2, IRAK2, HIPK2, NHS, FAM20C, AMPD3, AOPEP, GLCCI1, TMCC3, HEG1, BACE2, OSMR, RND3, KLF6, RAI14, HAS2, SMAD3, DOCK5, WLS, DIP2C,
IL1R1, HMGA2, ATP2B1, TLR2, SLC6A6, APBB2, GLIS3, IMMP2L, RPS6KA3, ATXN1, ENOSF1, TMOD1, NFKBIZ, DUSP16, DCBLD2, NFATC2, SYAP1, ADAMTS14, CLMP, DHX34, FER, STK38L, RHCG, CALU, GALNT18,
LHFPL2, DAB2, HS2ST1, LRMDA, LOXL2, HLA-B, FHL2, ABCA1, TNNC1, UBE2E1, EZR, IGF1R, CCDC68, KDM7A, CEP250, SEPTIN9, RPL6, NPC1, DAAM1, TTC28, RNF213, MYO10, RNF144A, CDH13, SEMA4B

Decreased expression (100):
- HSP90B1 (heat shock protein 90 beta family member 1)
- FTL (ferritin light chain)
- TMSB10 (thymosin beta 10)
- VIM (vimentin)
- GAPDH (glyceraldehyde-3-phosphate dehydrogenase)
- PTMA (prothymosin alpha)
- PCBP2 (poly(rC) binding protein 2)
- GOLGA4 (golgin A4)
- KDM2A (lysine demethylase 2A)
- CXCL8 (C-X-C motif chemokine ligand 8)
- PDIA3 (protein disulfide isomerase family A member 3)
- DLG1 (discs large MAGUK scaffold protein 1)
- HSPA5 (heat shock protein family A (Hsp70) member 5)
- RBPJ (recombination signal binding protein for immunoglobulin kappa J region)
- P4HB (prolyl 4-hydroxylase subunit beta)
- GPRC5A (G protein-coupled receptor class C group 5 member A)
- EIF1 (eukaryotic translation initiation factor 1)
- RPS6 (ribosomal protein S6)
- RPLP1 (ribosomal protein lateral stalk subunit P1)
- KMT2C (lysine methyltransferase 2C)
- UBR5 (ubiquitin protein ligase E3 component n-recognin 5)
- PKM (pyruvate kinase M1/2)
- RBMS3 (RNA binding motif single stranded interacting protein 3)
- RPL35A (ribosomal protein L35a)
- MARCKS (myristoylated alanine rich protein kinase C substrate)
- SETD5 (SET domain containing 5)
- RBM39 (RNA binding motif protein 39)
- RIOK3 (RIO kinase 3)
- NDRG1 (N-myc downstream regulated 1)
- USP34 (ubiquitin specific peptidase 34)
- RICTOR (RPTOR independent companion of MTOR complex 2)
- UBA6 (ubiquitin like modifier activating enzyme 6)
- HSP90AB1 (heat shock protein 90 alpha family class B member 1)
- CDH2 (cadherin 2)
- ZFP36L1 (ZFP36 like 1 zinc finger CCCH-type)
- GPC6 (glypican 6)
- HELZ (helicase with zinc finger)
- TRIO (trio Rho guanine nucleotide exchange factor)
- PARP8 (poly(ADP-ribose) polymerase family member 8)
- PLIN2 (perilipin 2)
- RPS25 (ribosomal protein S25)
- PIK3C2A (phosphatidylinositol-4-phosphate 3-kinase catalytic subunit type 2 alpha)
- RPL31 (ribosomal protein L31)
- HERC4 (HECT and RLD domain containing E3 ubiquitin protein ligase 4)
- POTEF (POTE ankyrin domain family member F)
- ITCH (itchy E3 ubiquitin protein ligase)
- SRP54 (signal recognition particle 54)
- PABPC1 (poly(A) binding protein cytoplasmic 1)
- BTG1 (BTG anti-proliferation factor 1)
- LMAN1 (lectin, mannose binding 1)
- SCD (stearoyl-CoA desaturase)
- GNAS (GNAS complex locus)
- RPS8 (ribosomal protein S8)
- RPS19 (ribosomal protein S19)
- ZFAND3 (zinc finger AN1-type containing 3)
- FTH1 (ferritin heavy chain 1)
- BIRC6 (baculoviral IAP repeat containing 6)
- EEF2 (eukaryotic translation elongation factor 2)
- B2M (beta-2-microglobulin)
- RPS24 (ribosomal protein S24)
- TTC3 (tetratricopeptide repeat domain 3)
- COG5 (component of oligomeric golgi complex 5)
- WDR45B (WD repeat domain 45B)
- WAC (WW domain containing adaptor with coiled-coil)
- VDAC1 (voltage dependent anion channel 1)
- TAX1BP1 (Tax1 binding protein 1)
- RPL9 (ribosomal protein L9)
- SDK1 (sidekick cell adhesion molecule 1)
- AP3S1 (adaptor related protein complex 3 subunit sigma 1)
- COPB1 (coat protein complex I subunit beta 1)
- RPS23 (ribosomal protein S23)
- OGA (O-GlcNAcase)
- RAB1A (RAB1A, member RAS oncogene family)
- UGCG (UDP-glucose ceramide glucosyltransferase)
- DDIT3 (DNA damage inducible transcript 3)
- IBTK (inhibitor of Bruton tyrosine kinase)
- SUCO (SUN domain containing ossification factor)
- MKLN1 (muskelin 1)
- GLG1 (golgi glycoprotein 1)
- INTS6 (integrator complex subunit 6)
- KCNMA1 (potassium calcium-activated channel subfamily M alpha 1)
- RPLP0 (ribosomal protein lateral stalk subunit P0)
- P4HA1 (prolyl 4-hydroxylase subunit alpha 1)
- ARID4B (AT-rich interaction domain 4B)
- ASH1L (ASH1 like histone lysine methyltransferase)
- HSPD1 (heat shock protein family D (Hsp60) member 1)
- MON2 (MON2 regulator of endosome-to-Golgi trafficking)
- RPL37A (ribosomal protein L37a)
- NFAT5 (nuclear factor of activated T cells 5)
- RPS5 (ribosomal protein S5)
- ZNF292 (zinc finger protein 292)
- YBX1 (Y-box binding protein 1)
- PDIA6 (protein disulfide isomerase family A member 6)
- PDK3 (pyruvate dehydrogenase kinase 3)
- ENO2 (enolase 2)
- XPO1 (exportin 1)
- YWHAZ (tyrosine 3-monooxygenase/tryptophan 5-monooxygenase activation protein zeta)
- MORF4L2 (mortality factor 4 like 2)
- WASF2 (WASP family member 2)
- PIAS2 (protein inhibitor of activated STAT 2)

Set: Isocorydine_NCI-H1792
Isocorydine perturbation in NCI-H1792 cell line (Tahoe Therapeutics)
